Organism: Homo sapiens
Source: CM4AI KOLF21J CRISPRi Gene Perturbation Atlas, Harmonizome

Up-regulated genes (257):
PLBD2, ENTHD1, TMEM276-ZFTRAF1, EREG, SPA17, PIWIL3, TECTA, BSND, CFC1, ZAR1, ZWINT, KLF4, ZNF761, SDR16C5, PLEKHG6, CNGB1, RRAD, HJURP, VPS13A, CD1C, CD22, BTC, KIAA1755, KCNC2, GRIA2,
VWA5B2, LRG1, LAMB3, LY6G6C, C8G, PHOX2A, FOXG1, ZNF682, MINAR2, NRN1, EIF2S3B, MT2A, WBP11, CATSPERZ, TTBK1, ABI3, RUMY3, GFAP, CLEC3A, PAGE4, GJA10, PLCL1, ZGLP1, EOMES, UCKL1,
GCKR, NPIPA8, TCP11X2, LGALS2, RRP8, ABCC12, PLA1A, IFITM10, EPPIN, BPIFB1, IZUMO4, GSC2, SYF2, TRIM55, ZMYND10, SLC6A5, LY6S, KCNA2, SHE, DLX3, BMAL2, APOL1, P4HA3, ADAM19, ADTRP,
ECT2L, ULBP3, CCDC170, NEUROD2, DLL4, NKPD1, DSG1, TSPAN1, ZNF70, ZNF492, MGAM, OR1C1, PIP4K2A, GUCY2F, IRF5, GBP3, GSTT2, MRPL12, TUBA4B, SLC26A1, CTXN1, KIAA0753, RP1, SIGLEC16, SYNGR4,
NPAP1, PCDHA5, CIB3, FAM228A, SLC28A2, ZNF844, LAMB4, SAXO1, KLHL10, SPATA46, GBP1, PDF, AUP1, KCNH4, UNC45B, WEE2, RAD51AP2, KCNK9, GPR75, C10orf67, PGA3, OR52N4, GPR68, SLC26A3, NOD2,
KCNA1, CX3CL1, PRTN3, OSR2, MORC1, LRRC61, BCL11B, ZNF136, RAB5A, RHEX, CMPK2, RNF222, TREML1, CRX, LOC112694756, ACLY, SPDYE12, CYSRT1, TMEM225B, IL40, CROT, CRYBB3, MCHR2, IL10RA, IL23A,
CLDN16, ANGPTL6, PITX3, TBX20, SLC2A2, SLC38A3, ACER2, SORBS1, FGL1, OASL, EIF4G3, NPBWR1, UBE2D2, MCHR1, WFDC6, TAB1, DYNLT4, ANXA10, MAMLD1, MAPK11, CCDC87, HP, UBE2E2, GJA3, TRIM7,
SI, LOC122526780, NDUFS2, LCN2, TCF7L2, CACNA1B, RGPD5, FLII, ZBTB34, BTNL9, ACY3, BEND2, SLC5A7, RGS21, TRIM17, EPX, TMEM156, CARD18, RHOA, MS4A4A, PASD1, RASSF10, GPR142, BLNK, PYCARD,
HES2, ZC2HC1B, PNLIPRP1, OXER1, RSPH6A, NPR3, GBA3, HSPA6, CLRN1, GDF10, OR2A1, DMRTB1, DPYSL2, DNAH10, SSX2IP, RUNX1T1, PTGFR, TAFA3, SLC46A2, P2RY13, PTGDR2, SERPINA5, RASAL3, LRRC63, SMIM22,
GJB1, CTSS, FITM1, SLC4A1, LILRA4, MIEF1, PABPC1L2B, NCCRP1, ABCC9, OSTN, IL23R, IL1RN, HGD, HCRTR1, TSPAN32, SLC5A1, NLRP6, LANCL3, MINDY4B, CXorf65, PRSS54, PLK5, MYPN, CLDN5, CD86,
LAMP5, NPAS4, PDILT, LCP2, PLVAP, HSD11B1L, RNF183

Silenced gene: BCL2L12
